CRCGN011_HEPG2_24H:F02
Homo sapiens, Harmonizome dataset Carcinogenome Chemical Perturbation Carcinogenicity Signatures

dichloroacetic-acid 20.5 um perturbation at 24 h in HEPG2 (Carcinogenome)

Set type: small molecule perturbation
Association: gene-small molecule perturbation associations by differential expression of gene following small molecule perturbation
Measurement: gene expression by L1000 assay

Increased expression (34):
- DYNLT3 (dynein light chain Tctex-type 3)
- NFIL3 (nuclear factor, interleukin 3 regulated)
- HERC6 (HECT and RLD domain containing E3 ubiquitin protein ligase family member 6)
- ABCC5 (ATP binding cassette subfamily C member 5)
- PLSCR1 (phospholipid scramblase 1)
- NOTCH1 (notch receptor 1)
- ATP11B (ATPase phospholipid transporting 11B (putative))
- GSTZ1 (glutathione S-transferase zeta 1)
- INPP4B (inositol polyphosphate-4-phosphatase type II B)
- EPN2 (epsin 2)
- LCN2 (lipocalin 2)
- MSRA (methionine sulfoxide reductase A)
- IFI27 (interferon alpha inducible protein 27)
- PSAT1 (phosphoserine aminotransferase 1)
- COQ8A (coenzyme Q8A)
- CYCS (cytochrome c, somatic)
- GLRX (glutaredoxin)
- MX1 (MX dynamin like GTPase 1)
- BAD (BCL2 associated agonist of cell death)
- PMM2 (phosphomannomutase 2)
- PCCB (propionyl-CoA carboxylase subunit beta)
- DDX1 (DEAD-box helicase 1)
- CDC45 (cell division cycle 45)
- FASTKD5 (FASTK mitochondrial RNA regulator 5)
- PLEKHJ1 (pleckstrin homology domain containing J1)
- BST2 (bone marrow stromal cell antigen 2)
- PCBD1 (pterin-4 alpha-carbinolamine dehydratase 1)
- PLSCR3 (phospholipid scramblase 3)
- NMU (neuromedin U)
- MAPK6 (mitogen-activated protein kinase 6)
- PDZD8 (PDZ domain containing 8)
- NAMPT (nicotinamide phosphoribosyltransferase)
- ARID4B (AT-rich interaction domain 4B)
- IFI6 (interferon alpha inducible protein 6)

Decreased expression (37):
- IARS2 (isoleucyl-tRNA synthetase 2, mitochondrial)
- PCNA (proliferating cell nuclear antigen)
- CDKN1B (cyclin dependent kinase inhibitor 1B)
- TUBB6 (tubulin beta 6 class V)
- VAT1 (vesicle amine transport 1)
- ITFG1 (integrin alpha FG-GAP repeat containing 1)
- CHMP4B (charged multivesicular body protein 4B)
- OXA1L (OXA1L mitochondrial inner membrane insertase)
- FGFR4 (fibroblast growth factor receptor 4)
- PTPRK (protein tyrosine phosphatase receptor type K)
- GRWD1 (glutamate rich WD repeat containing 1)
- PPP2R5E (protein phosphatase 2 regulatory subunit B'epsilon)
- GNAS (GNAS complex locus)
- NVL (nuclear VCP like)
- PRPF4 (pre-mRNA splicing tri-snRNP complex factor PRPF4)
- SNX11 (sorting nexin 11)
- TBKBP1 (TBK1 binding protein 1)
- SNAI1 (snail family transcriptional repressor 1)
- S100G (S100 calcium binding protein G)
- CLCN5 (Cl-/H+ antiporter 5)
- SNF8 (SNF8 subunit of ESCRT-II)
- FEV (FEV transcription factor, ETS family member)
- BPNT1 (3'(2'), 5'-bisphosphate nucleotidase 1)
- CACNA2D1 (calcium voltage-gated channel auxiliary subunit alpha2delta 1)
- OPRPN (opiorphin prepropeptide)
- NME2 (NME/NM23 nucleoside diphosphate kinase 2)
- PTCD2 (pentatricopeptide repeat domain 2)
- OSBPL10 (oxysterol binding protein like 10)
- CXXC4 (CXXC finger protein 4)
- HMHB1 (histocompatibility minor HB-1)
- TINF2 (TERF1 interacting nuclear factor 2)
- PRAF2 (PRA1 domain family member 2)
- HLA-DMA (major histocompatibility complex, class II, DM alpha)
- VCAM1 (vascular cell adhesion molecule 1)
- CD79B (CD79b molecule)
- MAB21L1 (mab-21 like 1)
- CAB39 (calcium binding protein 39)
